Gene set: H-7-5963
Species: Homo sapiens
Database: Harmonizome dataset CMAP Signatures of Differentially Expressed Genes for Small Molecules
Set type: small molecule perturbation
Association: gene-small molecule associations by differential expression of gene following small molecule perturbation
Measurement: gene expression by microarray

Increased expression (100):
- HRH3 (histamine receptor H3)
- MATN1 (matrilin 1)
- CAMK2B (calcium/calmodulin dependent protein kinase II beta)
- CALM1 (calmodulin 1)
- BTNL3 (butyrophilin like 3)
- CXCL8 (C-X-C motif chemokine ligand 8)
- ARHGEF6 (Rac/Cdc42 guanine nucleotide exchange factor 6)
- CD52 (CD52 molecule)
- PON3 (paraoxonase 3)
- FBXO11 (F-box protein 11)
- TCF3 (transcription factor 3)
- TPMT (thiopurine S-methyltransferase)
- DHRS12 (dehydrogenase/reductase 12)
- IKBKB (inhibitor of nuclear factor kappa B kinase subunit beta)
- ATG10 (autophagy related 10)
- ITIH2 (inter-alpha-trypsin inhibitor heavy chain 2)
- SEMA5A (semaphorin 5A)
- ODAD2 (outer dynein arm docking complex subunit 2)
- CDC42BPA (CDC42 binding protein kinase alpha)
- SOX2 (SRY-box transcription factor 2)
- HES2 (hes family bHLH transcription factor 2)
- PTPRA (protein tyrosine phosphatase receptor type A)
- AKAP4 (A-kinase anchoring protein 4)
- KLF1 (KLF transcription factor 1)
- TRDMT1 (tRNA aspartic acid methyltransferase 1)
- LAMB4 (laminin subunit beta 4)
- SAMD9 (sterile alpha motif domain containing 9)
- RIMS3 (regulating synaptic membrane exocytosis 3)
- CACNA1I (calcium voltage-gated channel subunit alpha1 I)
- TLN2 (talin 2)
- S100B (S100 calcium binding protein B)
- RPL23 (ribosomal protein L23)
- FN1 (fibronectin 1)
- DIO2 (iodothyronine deiodinase 2)
- H2AC14 (H2A clustered histone 14)
- HPGD (15-hydroxyprostaglandin dehydrogenase)
- HTR1F (5-hydroxytryptamine receptor 1F)
- COL5A1 (collagen type V alpha 1 chain)
- TEF (TEF transcription factor, PAR bZIP family member)
- GABRA2 (gamma-aminobutyric acid type A receptor subunit alpha2)
- ONECUT2 (one cut homeobox 2)
- BMP1 (bone morphogenetic protein 1)
- HABP4 (hyaluronan binding protein 4)
- ASH1L (ASH1 like histone lysine methyltransferase)
- PTPN12 (protein tyrosine phosphatase non-receptor type 12)
- HLF (HLF transcription factor, PAR bZIP family member)
- CD1A (CD1a molecule)
- CACNA1S (calcium voltage-gated channel subunit alpha1 S)
- FLJ11292
- PKD1L1-AS1 (PKD1L1 antisense RNA 1)
- IGHA1 (immunoglobulin heavy constant alpha 1)
- SMR3A (submaxillary gland androgen regulated protein 3A)
- MED25 (mediator complex subunit 25)
- SLC30A5 (solute carrier family 30 member 5)
- ATRNL1 (attractin like 1)
- COPZ2 (coat protein complex I subunit zeta 2)
- HERC5 (HECT and RLD domain containing E3 ubiquitin protein ligase 5)
- MDM2 (MDM2 proto-oncogene)
- POM121L2 (POM121 transmembrane nucleoporin like 2)
- ABCB6 (ATP binding cassette subfamily B member 6 (LAN blood group))
- NPHS2 (NPHS2 stomatin family member, podocin)
- APOBEC3C (apolipoprotein B mRNA editing enzyme catalytic subunit 3C)
- MAGEA1 (MAGE family member A1)
- LSS (lanosterol synthase)
- MTMR1 (myotubularin related protein 1)
- PCK1 (phosphoenolpyruvate carboxykinase 1)
- CHRNA4 (cholinergic receptor nicotinic alpha 4 subunit)
- LPAR4 (lysophosphatidic acid receptor 4)
- RAI2 (retinoic acid induced 2)
- TLE2 (TLE family member 2, transcriptional corepressor)
- RUSF1 (RUS family member 1)
- MYL4 (myosin light chain 4)
- BCAM (basal cell adhesion molecule (Lutheran blood group))
- PLAGL1 (PLAG1 like zinc finger 1)
- AAGAB (alpha and gamma adaptin binding protein)
- ESR1 (estrogen receptor 1)
- BAIAP3 (BAI1 associated protein 3)
- AGER (advanced glycosylation end-product specific receptor)
- PLSCR4 (phospholipid scramblase 4)
- TTC38 (tetratricopeptide repeat domain 38)
- YY1 (YY1 transcription factor)
- DBH (dopamine beta-hydroxylase)
- CD8A (CD8 subunit alpha)
- ALOX5 (arachidonate 5-lipoxygenase)
- KSR1 (kinase suppressor of ras 1)
- USP46 (ubiquitin specific peptidase 46)
- CASP10 (caspase 10)
- LDLRAD4 (low density lipoprotein receptor class A domain containing 4)
- SERPINB3 (serpin family B member 3)
- NDRG2 (NDRG family member 2)
- DLK2 (delta like non-canonical Notch ligand 2)
- CA1 (carbonic anhydrase 1)
- PTGIR (prostaglandin I2 receptor)
- ATP8A1 (ATPase phospholipid transporting 8A1)
- ABHD6 (abhydrolase domain containing 6, acylglycerol lipase)
- PMCHL1 (pro-melanin concentrating hormone like 1 (pseudogene))
- TCTN2 (tectonic family member 2)
- ARPIN (actin related protein 2/3 complex inhibitor)
- WIPF1 (WAS/WASL interacting protein family member 1)
- DMTN (dematin actin binding protein)

Decreased expression (100):
- AMOTL2 (angiomotin like 2)
- ARL4A (ARF like GTPase 4A)
- ARMC7 (armadillo repeat containing 7)
- ASTE1 (asteroid structure-specific endonuclease 1)
- BAMBI (BMP and activin membrane bound inhibitor)
- BCL10 (BCL10 immune signaling adaptor)
- BRD1 (bromodomain containing 1)
- CASP8AP2 (caspase 8 associated protein 2)
- CDKN1B (cyclin dependent kinase inhibitor 1B)
- CDR2 (cerebellar degeneration related protein 2)
- CDT1 (chromatin licensing and DNA replication factor 1)
- CEBPB (CCAAT enhancer binding protein beta)
- CEP76 (centrosomal protein 76)
- CHD1 (chromodomain helicase DNA binding protein 1)
- CITED2 (Cbp/p300 interacting transactivator with ED-rich tail 2)
- CLK1 (CDC like kinase 1)
- CLK4 (CDC like kinase 4)
- CLP1 (cleavage factor polyribonucleotide kinase subunit 1)
- CSTF1 (cleavage stimulation factor subunit 1)
- DCLRE1B (DNA cross-link repair 1B)
- DDIT4 (DNA damage inducible transcript 4)
- DKK1 (dickkopf Wnt signaling pathway inhibitor 1)
- DNAAF2 (dynein axonemal assembly factor 2)
- DNMBP (dynamin binding protein)
- E2F6 (E2F transcription factor 6)
- EFNA1 (ephrin A1)
- EFNA4 (ephrin A4)
- FADD (Fas associated via death domain)
- FBXO5 (F-box protein 5)
- FUT1 (fucosyltransferase 1 (H blood group))
- GCC1 (GRIP and coiled-coil domain containing 1)
- GPATCH1 (G-patch domain containing 1)
- GUSBP3 (GUSB pseudogene 3)
- HDHD3 (haloacid dehalogenase like hydrolase domain containing 3)
- HILPDA (hypoxia inducible lipid droplet associated)
- HJURP (Holliday junction recognition protein)
- ID1 (inhibitor of DNA binding 1)
- ID3 (inhibitor of DNA binding 3)
- IER2 (immediate early response 2)
- IER5 (immediate early response 5)
- IRX5 (iroquois homeobox 5)
- JMJD1C (jumonji domain containing 1C)
- LEMD3 (LEM domain containing 3)
- MAD2L1BP (MAD2L1 binding protein)
- METTL18 (methyltransferase 18, RPL3 N3(tau)-histidine)
- MGA (MAX dimerization protein MGA)
- MPHOSPH10 (M-phase phosphoprotein 10)
- MYC (MYC proto-oncogene, bHLH transcription factor)
- NDC80 (NDC80 kinetochore complex component)
- NXT1 (nuclear transport factor 2 like export factor 1)
- OSR2 (odd-skipped related transciption factor 2)
- OXSM (3-oxoacyl-ACP synthase, mitochondrial)
- PCGF1 (polycomb group ring finger 1)
- PLEKHF2 (pleckstrin homology and FYVE domain containing 2)
- PLK2 (polo like kinase 2)
- PPAN (peter pan homolog)
- PPM1D (protein phosphatase, Mg2+/Mn2+ dependent 1D)
- PPP1R10 (protein phosphatase 1 regulatory subunit 10)
- PPRC1 (PPARG related coactivator 1)
- PRR15L (proline rich 15 like)
- RASGRP1 (RAS guanyl releasing protein 1)
- RDH14 (retinol dehydrogenase 14)
- RGS16 (regulator of G protein signaling 16)
- RHOB (ras homolog family member B)
- RIOX1 (ribosomal oxygenase 1)
- RND3 (Rho family GTPase 3)
- RNF113A (ring finger protein 113A)
- RNF139 (ring finger protein 139)
- RPP38 (ribonuclease P/MRP subunit p38)
- RSBN1 (round spermatid basic protein 1)
- SIRT1 (sirtuin 1)
- SLC38A2 (solute carrier family 38 member 2)
- SMG8 (SMG8 nonsense mediated mRNA decay factor)
- SPATA2L (spermatogenesis associated 2 like)
- TAF5 (TATA-box binding protein associated factor 5)
- TBCC (tubulin folding cofactor C)
- TBK1 (TANK binding kinase 1)
- TENT5A (terminal nucleotidyltransferase 5A)
- TGIF1 (TGFB induced factor homeobox 1)
- THAP11 (THAP domain containing 11)
- TIPARP (TCDD inducible poly(ADP-ribose) polymerase)
- TNFRSF1A (TNF receptor superfamily member 1A)
- TOB1 (transducer of ERBB2, 1)
- TRIB1 (tribbles pseudokinase 1)
- TRIM32 (tripartite motif containing 32)
- TSC22D1 (TSC22 domain family member 1)
- TSKU (tsukushi, small leucine rich proteoglycan)
- TYW2 (tRNA wybutosine-synthesizing protein 2)
- YRDC (yrdC N6-threonylcarbamoyltransferase domain containing)
- ZBED5 (zinc finger BED-type containing 5)
- ZBTB10 (zinc finger and BTB domain containing 10)
- ZBTB24 (zinc finger and BTB domain containing 24)
- ZC3H4 (zinc finger CCCH-type containing 4)
- ZNF165 (zinc finger protein 165)
- ZNF217 (zinc finger protein 217)
- ZNF248 (zinc finger protein 248)
- ZNF430 (zinc finger protein 430)
- ZNF443 (zinc finger protein 443)
- ZNF7 (zinc finger protein 7)
- ZSCAN16 (zinc finger and SCAN domain containing 16)
